Organism: Homo sapiens
Source: Enrichr library LINCS L1000 Chem Pert
Set type: genes differentially expressed after treatment with a drug or compound
Resource: https://clue.io/

Up-regulated or higher (53):
AAGAB, ACSBG1, ADH5, AHCYL2, AMDHD2, APBA1, APBB2, ARID5B, ARIH1, ATP11B, BAIAP2, BMP10, BTG3, C14orf93, C1orf35, C5, CASP6, CCDC144A, CCL18, CCR1, CD74, CDK5R1, CENPM, CENPS, CLDN15,
CLEC16A, CPN2, CSN1S1, CYP51A1, DDB1, DDIT4, ELAVL4, ERG, EVA1B, EXT2, FRZB, GPR161, GSTZ1, ICAM1, LGI1, MARS1, MBOAT7, PKIG, PLS1, PRB1, PTPN12, PUDP, RASGRF1, SLC14A2, SORBS3,
TMEM267, WWC2, ZNF586

Down-regulated or lower (42):
XBP1, TGM1, LHX1, PRDM4, NPR2, TNIP1, TMX1, NRG1, ZNF787, HTR2C, AKT1, NRIP3, SPTAN1, HLA-DRA, GM2A, CPOX, NR4A2, ZNHIT3, PSG3, SMNDC1, ZNHIT2, TGFBR2, UBE3C, DTNB, PLXNB2,
ECPAS, BABAM1, RBM6, CDKN2D, ZNHIT6, SCRN1, IFFO1, MACF1, ZNF783, MAGI1, PTMA, PSMG1, UCP3, GSK3A, ARSD, ZNF79, HTR3A

Set: CPC020 VCAP 6H-medrysone-10.0
